Perturbed factor: YBX1 (DataSet_01_258)
Organism: Homo sapiens
Source: KnockTF
Method: differential expression after knockdown or knockout of a transcription factor or cofactor; direction is not given

Most changed genes, in the source's order (500):
ACTG2, YBX1, GADD45G, LOC348840, RNU6ATAC, ATP5MK, TAGLN, FOSB, LCP1, GMDS, COL8A1, ID2, CPA4, SNORD84, SERINC2, GADD45B, MAFB, MYH10, TNFRSF1B, SNTB1, PANX2, MAMDC2, GSTM3, CYP24A1, FOS,
KISS1, ABCA1, DUSP28, EBI3, GADD45A, SNAI1, SLC6A10P, NOL10, SNHG9, LRRC20, LOC338758, FAM32A, ZNF786, SRPX2, ADAMTS1, MATN2, SNORD35B, APOA1, SH3RF2, CSPG4, NUPR1, LIMCH1, EFEMP1, ZNF408, PLIN5,
IGFBP7, SMYD3, FCGRT, ANGPTL2, LOC731789, SLC6A8, FAM153B, TMEM106A, EEIG2, LOXL4, ANXA3, TANC1, ALOX5AP, DMBT1, DDIT3, SPOCD1, TMEM191A, CBX4, FGFR3, CRADD, RPS19BP1, PLAC8, SNORD95, CAP2, SCD,
FRMD4A, STOX2, GINS4, CPT2, ACTA2, DHDH, FLJ25363, COL13A1, EID3, RGS4, LOC389765, DLX3, BRF2, SMARCA1, TNFRSF10D, PLA2G2D, STX8, APOE, SPIDR, GALNT3, COMMD10, ZNHIT2, PDRG1, HBEGF, AIF1L,
TIGD1, TM4SF18, SLC5A8, PTK7, OSGIN1, TSC22D3, APBB1IP, PNMA2, BEX2, LMOD3, HACD4, CXCL2, CTSV, CDKN1A, CARD10, CXCL8, COX19, AMH, TXNL4B, IER5L, CDH11, CD83, USP49, CTXN1, FBXL2,
NTN4, DOCK1, SLC3A2, ZNF213, FHOD3, EEF1A2, POLR2L, KLHL21, SAA2, TXNIP, ACTA1, CAVIN2, DUSP1, NDP, SNORA57, KRT19, PRKAB1, PRKCA, DPYSL2, TNFSF14, LEP, ZNF296, DYSF, PLPP3, CDKN3,
TICAM1, SELENOM, NNT, CYBRD1, SLC1A5, RND1, SOX9, PAPPA, PSMD3, ZP3, GAS6, WDSUB1, ST6GAL1, RBL2, RNF213, ITGB5, RHBDL2, ENO3, SMCR5, IFI30, NPAS2, DCP1A, CA2, SLC4A5, ASB6,
LAMC2, WEE1, EPAS1, MCAM, AUP1, MAOA, WFDC21P, TNFSF15, LXN, MGST3, ABCB10, SNORA10, RNF25, AHCY, PROS1, KLHL27, DDAH1, CALB2, SERTAD1, EPCAM, ANKRD44, CEL, ADAT3, TNFSF9, VASN,
PLAT, MIRLET7A1, MOXD1, ENG, CDKN1C, ZNF574, KCTD14, SESN2, MAMLD1, TMEM71, H4C15, SCNM1, TMEM135, SCARNA21, ODZ3, MYO5C, FLJ35390, SNAPC2, ALKBH6, RAB8B, RAB22A, ZNF577, CREG1, MTHFD2L, GCNA,
ZSCAN21, TIMP3, TSPAN9, DPYD, LOC401588, CTSC, HSD17B8, REXO1, SPARC, PTGES, ZNF557, RPPH1, ABCB9, BPHL, MIGA1, HBA2, ZNF652, STIM1, SNORD31, THAP10, CDH4, QDPR, WWC1, CPE, LAMA4,
SAMD4B, BEGAIN, ATF3, MYO3B, NAV2, NCK1, SGSM2, ELOVL3, CD58, SP6, SNX29P2, BSCL2, BMPR2, ZNF860, SLC25A22, HEY2, SNORD38B, MAEL, UBALD1, N4BP2, AKR1B1, JMJD6, RECK, SUCLG2, RPP25,
HMGB3, RGS7, PTPRG, GPX3, EIF5, CNTNAP1, PTGR2, NEK6, CCBE1, NGF, DTWD2, STRIP2, CIZ1, MPV17L2, ECSIT, NR1D1, IMMP2L, TMEM123, NDUFB9, WDR74, LOC100132774, SNCAIP, SNAI2, TOB1, MAF1,
IFI16, ADM2, AKR1B10, SURF6, M6PR, COQ2, MYH3, EXOSC5, UBAC1, TAF7, PPP2R5B, PRSS23, H3C13, TGM2, SREBF1, DDX51, EIF5A2, TMEM115, HEBP1, C4BPB, PACS1, PDE1C, HAND1, CHRNA5, PPIC,
DOHH, ZNF773, MINDY1, SNORD56, ENTPD6, AFAP1L1, UGT2B7, PAM, PHGDH, ANLN, ABRAXAS1, RAD9A, B3GNT6, H3C15, IGFL3, TCF12, SCG2, IQCN, HLA-DRB6, HCG9, RHOJ, CGN, SLC66A3, TNIP3, ITGA1,
KRT10, MIR2116, ZDHHC14, LPCAT3, TERF2IP, CCDC125, KCNMB4, NT5C2, DNTTIP2, FKBP4, IFIT1, CNIH3, SEMA4D, PLCE1, NACA4P, PLCG2, SNORA64, DCBLD2, CASK, ZNF600, FST, IER2, PPOX, ELAC2, CSF2,
RP9, TRIM26, SLC35G2, PGF, ARHGAP21, ZNF483, DYNLL2, NAV1, CLCF1, MRPL10, AP5Z1, ZNF593, ZNF383, ZNF503, PLEKHA4, FLJ22536, MYL9, RBM38, IGDCC4, DOCK10, DNLZ, ABHD4, EIF2AK4, EPSTI1, EPHB4,
TGFBI, RAX2, EEF2K, TENT5C, FAM89B, TLN2, BIRC3, HADH, FDFT1, HDAC4, CEP104, EIF5A, EHBP1, EXT1, VPS18, MCOLN1, TULP3, SLC44A2, GGCX, SCARNA20, ANOS1, COL4A2, PCCB, ZNF584, TRAPPC9,
RIPK1, SLU7, SURF2, CGNL1, APBA3, CDKN2AIP, ALG3, RHBDD2, D2HGDH, RASL11B, RAI14, UPF1, CMTM8, TMEM79, RCN2, SCNN1A, VWCE, EHD4, LOC100129269, TMEM11, SERPINI1, PRPH, GALR2, GRAMD2B, ZNF581,
UBE2N, TP53INP2, DCLRE1C, ACSL5, ARL14, CLDN1, TTC31, FADS1, LIN37, DUSP5, CD74, RNY5, PRMT3, UTP3, MAGEB2, PTPRM, FOXD2-AS1, MBD1, OPTN, PPARG, CKLF, LITAF, INSIG2, ZNF585A, CECR7,
ZSWIM4, CALD1, MACROD1, GEMIN2, COL12A1, B4GALT1, FUT8, TIGD7, ZMYM4, ACAT1, NPLOC4, LRP5, GFUS, ZBTB48, IRF7, MBD4, NDST1, FEM1A, DDX41, SSTR2, KLHL3, MERTK, DDX49, ZFP37, JAK1
